BRD-A45498368_WYE-125132_MCF10A_24_h_3.33_um
Homo sapiens, Harmonizome dataset LINCS L1000 CMAP Signatures of Differentially Expressed Genes for Small Molecules

Set type: small molecule perturbation
Association: gene-small molecule associations by differential expression of gene following small molecule perturbation
Measurement: gene expression by L1000 assay

Increased expression (150):
CD59, KIF2C, SOD2, MAFF, ANXA5, DHRS3, LTBP3, IGF2BP2, ADIRF, GPX4, NOP53, MME, DIAPH2, KDM5B, NDRG1, SULF1, GOLGA8A, VCAN, TIMP3, SERPINA3, YPEL5, RSRP1, MTSS1, PXDN, NPIPB3,
OGA, CAP1, CHI3L1, WDR13, DCN, ZC2HC1A, PROS1, INHBA, WDR45, TFPI, IGFBP3, AHNAK2, MET, DNAJB2, NOTCH2NLA, NPC1, PRSS8, HBP1, ITGBL1, PLBD1, USP9X, LDOC1, TPP1, NT5E, ECHDC2,
GDI1, FABP4, 1060P11.3, AMIGO2, SYT17, ITGA3, TNIP1, ELOVL4, WNK1, TP53I3, GRN, RTL8C, FN1, VNN1, PPL, RBKS, CCNG2, SLC67A1, VAT1, TNS3, TSPAN31, LAMB3, TSC22D3, TRIB1, TUBA1A,
SNCA, TRIM8, POLD4, MICAL1, SOS2, ITPR3, EMP1, LXN, MFAP5, ATP2B1, SQSTM1, LAMB2, ABCA1, GSN, KDM3A, GAS6, ATP9A, SPINT1, CRIP1, RRAS, HOOK2, CYTH1, LGALS3, ZNF91, IGBP1,
OPTN, LAMC2, FAXDC2, NRIP1, MVP, CDK19, LOC399491, PGLS, CFB, EGFR, MYL9, MGAT4B, FHL1, RPS4Y1, FKBP1B, TIMP2, CD55, ANXA4, SOX4, N4BP2L2, MUC1, ALCAM, PSAP, PNRC1, SSPN,
AHNAK, CBLB, DPYSL2, F13A1, YWHAZ, IGFBP6, PDGFC, ORAI3, EFNA1, KRT19, MGLL, PRAF2, ITGB5, GAA, CIRBP, HMGA2, CAPN1, OGT, DSP, FXR1, RABAC1, BNIP3L, LTA4H, ABCC3, CPM

Decreased expression (170):
ADI1 ANP32E APOBEC3B ARG2 ASF1B ATAD2 ATP5MC1 AUNIP AURKA AURKB BAG2 BDH1 BIRC5 BRCA1 BUB1 CA2 CCNA2 CCNF CDC20 CDC25A CDC45 CDC6 CDC7 CDCA3 CDK1
CDK2 CEACAM1 CENPN CENPU CEP55 CKS1B CXCL10 CXCL11 CXCL8 DBF4 DDIT4 DEPDC1 DHFR DNMT1 DONSON DSCC1 DTL EXO1 EZH2 FANCG FANCI FEN1 FGFR3 FOXM1 GAL
GBP1 GCH1 GGCT GINS1 GINS2 GINS3 GMNN GOLM1 GTSE1 H2AX HAT1 HMGB2 HMGCS1 HSPA4L ICMT IFI44 IMPA2 ITGAE ITPR1 KIF18B KIF20A LBR LIG1 LMNB1 LMNB2
LRIG1 LSM5 MAD2L1 MCAM MCM10 MCM2 MCM3 MCM4 MCM5 MCM6 MCM7 MEIS2 MELK MLEC MOCS2 MSH2 MSH6 MYBL2 MYCBP NCAPG NCAPG2 NDC1 NEIL3 NEK2 NEMP1
NFIB NLRP2 NOP56 NPY NUSAP1 OIP5 PA2G4 PARP2 PBK PCLAF PCNA PDIA4 PFAS PHGDH PLK1 PMAIP1 POLA2 POLE3 POLR1G POLR3K PRIM1 PRPF4 PSAT1 PSPH PSRC1
RACGAP1 RAD51 RAD51C RAD54L RANBP1 RFC2 RFC3 RFC4 RFC5 RMI1 RPA2 RRM1 RRM2 SCGB2A1 SCML1 SDF2L1 SHCBP1 SKP2 SLC25A46 SMC1A SNAP25 SNRNP25 SORD SPC25 SRM
SUB1 SUV39H1 TACC3 TFDP1 TIMELESS TIPIN TK1 TMEM97 TMPO TPX2 TRIP13 TSPAN8 TUBG1 TYMS UBR7 UCHL5 UMPS VRK1 WARS1 ZWINT
